# Laryngeal Paired Adjacent Mucosa GSE142083 1

Organism: Homo sapiens
Source: Enrichr library RNAseq Automatic GEO Signatures Human
Set type: genes differentially expressed between conditions of a GEO RNA-seq study

Up-regulated or higher (250):
ABCA10 ABCA6 ABCA8 ABCA9 AC094019.4 ACACB ACOX2 ACOX3 ADAMTS8 ADCY6 ADCYAP1R1 ADGRB3 ADH1B AGFG2 ALDH1L1 ALDH6A1 ANGPTL1 ANKS1B APOD AQP4 AQP5 AR ARB2A ATOH8 ATP1A2
B3GNT6 BCAS1 BCL2L15 BHMT2 BOC BTD C1QTNF7 C7 C9orf152 CAB39L CADM2 CAPN5 CAPN6 CCDC60 CCL14 CFD CGNL1 CHRDL1 CIRBP CLEC3B CLINT1 CLU CNTFR CNTN4 COBL
COL25A1 CPEB3 CRACDL CRISP2 CRISP3 CRYL1 CRYM CTTNBP2 CUBN CXCL12 CXCL17 CYP2J2 CYP4B1 CYP4F25P CYP4V2 CYP4Z2P DAGLA DCAF11 DLG2 DMGDH DNAJC17 DOP1B ECHDC2 EDN3 EIF4EBP3
EMCN ENTREP1 EPB41L4A EZH1 F10 FAM107A FAM149A FAM3B FAM3D FAXDC2 FBXW4 FGF10 FMO2 FUT6 FXYD1 FYCO1 GALNT12 GALNT16 GCNT3 GDF10 GFRA1 GGTA1P GMDS GNA14 GNE
GOLGA8N GORASP1 GPD1L GREM2 GRIK3 GSTK1 HLF HMGCLL1 HSPB6 ICA1 IGIP IGSF10 KANK3 KAT2B KCTD6 KLF15 KLHDC1 KLHDC7A LCN10 LDHD LEPR LOC100421166 LRRN4CL MAB21L1 MAMDC2
MAML3 MAN1C1 MANSC1 MEIS1 MEOX2 MGLL MINDY1 MKRN2OS MMEL1 MMRN1 MPZ MSRA MTERF4 MUC1 MYOC MYRIP NDNF NDRG2 NFIA NFIX NOP53 NR3C2 NRG2 NRTN NTRK3
NUCB2 NXPH3 OR7E14P PAIP2B PAX9 PCDH1 PDCD4 PEG3 PGM5 PHYHIP PKHD1L1 PLAC9 PLEKHA6 PLEKHA7 PLP1 PLPP3 PNPLA7 PRICKLE4 PRKN PRR15L PRRT3 RBM47 RBM5 RBPMS RIC3
RNASE4 RNF125 RORC RP11-10G12.2 RP11-15J10.8 RP11-184J23.2 RP11-334L9.1 RP11-546M4.1 RP5-1052I5.2 RRAGD RSPO1 SCARA5 SCIN SCN7A SECISBP2L SELENBP1 SETP21 SH3BGRL2 SHISA3 SHMT1 SIDT1 SIGIRR SLC10A1 SLC10A5 SLC1A1
SLC25A21 SLC26A2 SLC27A6 SLC35C1 SLC37A1 SLC44A3 SLC5A9 SORBS2 SORCS1 SP5 SPATA6 SRD5A2 SSTR1 ST3GAL4 ST6GALNAC1 STK39 SUCLG2 SYNGR1 SYTL4 TC2N TJP3 TLE2 TLE5 TLR5 TMCO4
TMEM100 TMEM132C TMPRSS2 TMT1A TNFRSF11A TNS2 TNXB TPCN1 TRAK1 TSPAN6 TTC21A TTLL3 UBL3 VIT VSIG2 XPC ZFP2 ZMAT1 ZNF540 ZNF626 ZNF677 ZNF717 ZNF844 ZNF862 ZSCAN18

Down-regulated or lower (249):
AATF, AC002075.3, ACTL6A, ADAM17, AKAP8P1, AL589743.1, ANLN, ARHGAP11A, ASAP1, ATAD2, ATP13A3, ATP2C1, ATP6V1C1, AUNIP, AURKA, AURKB, BIRC5, BRCA1, BUB1, CAMSAP2, CBFB, CBX3, CCNB2, CCNE1, CCNF,
CCT5, CD276, CDC25B, CDC45, CDC6, CDCA3, CDCA5, CDCA8, CDK2, CDKN3, CDT1, CENPA, CENPE, CENPF, CENPL, CENPN, CENPO, CEP55, CHEK1, CIP2A, CKAP2, CKAP2L, CKS1B, CLSPN, COL12A1,
COL4A1, COL4A2, COL7A1, COLGALT1, CORO1C, CRKL, CSE1L, CSNK2A2, CTHRC1, CYRIB, DCLRE1B, DEPDC1, DEPDC1B, DESI2, DIAPH3, DLGAP5, DLX2, DMP1, DNA2, DNMT1, DNMT3B, DSCC1, DSN1, DTL, DUXAP9,
E2F1, ECE2, ECT2, EME1, ENAH, ESM1, EXO1, FADS1, FAM89A, FAM91A1, FANCB, FANCI, FBXO45, FBXO5, FEN1, FERMT1, FGD6, FOXM1, FZD6, GINS1, GJA1, GMNN, GNGT1, GPRIN1, GTF2H3,
GTSE1, HAT1, HAUS8, HJURP, HMMR, HOMER3, HOXA10, HOXB7, HOXC13, HOXC6, HOXC8, HOXC9, HSD17B6, IL11, ITGA6, ITGAV, KIF14, KIF18A, KIF18B, KIF22, KIF23, KIF26B, KIF2C, KIF4A, KNL1,
KNSTRN, KNTC1, KPNA2, KRT17, LAMA3, LAMC2, LAPTM4B, LIMK1, LRP12, LRRC58, LUM, MAD2L1, MAPRE1, MAZ, MCM10, MCM2, MCM4, MCM5, MCM6, MCM7, MCM8, MELK, MFHAS1, MGME1, MMP1,
MMP11, MMP12, MORC2, MRGBP, MSANTD3, MTBP, MTHFD1L, MYBL2, MYO1B, NCAPD2, NCAPH, NDE1, NEK2, NEMP1, NETO2, NOP56, NRIP3, NUP62, NUSAP1, NUTF2, NXPH4, ORC1, ORC6, PALB2, PATL1,
PCLAF, PCNA, PKMYT1, PLA2G7, PLK1, PLXNA1, PRC1, PRKAB2, PRKDC, PRR11, PSMD11, PSMD14, PSMD2, PSMD3, PTDSS1, PTGFRN, QRSL1P1, R3HDM1, RACGAP1, RAD21, RAD51, RAD51AP1, RAD54L, RANBP1, RBL1,
RECQL4, RFC2, RFC4, RFWD3, RNPS1, RP11-758M4.3, RP5-1059H15.1, RPS3AP23, SAE1, SERPINH1, SHCBP1, SLC16A1, SLC44A1, SLC5A3, SNRPB, SPAG5, SPDL1, SPINDOC, STIL, TAF2, TEAD4, TEDC2, TGS1, TIMELESS, TK1,
TMEM158, TMTC3, TOPBP1, TPX2, TRIP13, TRMT6, TROAP, TUBA1B, UBE2C, UBE2T, UHRF1, VN1R110P, VRK1, WDHD1, WDR53, WNT2, XCL1, XPOT, XRN2, YEATS2, YWHAG, ZIC5, ZNF281, ZWILCH

Study: GSE142083
